Gene list: BRD-K35424586_-666_VCAP_24.0_h_10.0_um
Species: Homo sapiens
Database: Harmonizome dataset LINCS L1000 CMAP Signatures of Differentially Expressed Genes for Small Molecules
Set type: small molecule perturbation
Association: gene-small molecule associations by differential expression of gene following small molecule perturbation
Measurement: gene expression by L1000 assay

Increased expression (161):
1060P11.3, AAMDC, ABLIM1, ACTN1, ADD3, ADGRG6, AKAP12, AKAP13, ALAS2, AMIGO2, ANKMY2, AREG, ASPH, ATP1B1, BAMBI, BASP1, BEX3, BIRC2, BTG1, CA2, CALD1, CAP1, CARMIL1, CCND1, CCNG2,
CD24, CD36, CDC42, CDKN1A, CDKN2A, CEACAM6, CEMIP2, CLIC4, CREB3L2, CSRP2, CSTA, CTSL, CTSV, DDIT4, DSP, DSTN, DUSP4, EFHD1, ENC1, ENPP1, EVL, FAT1, FERMT2, FHL1, FKBP1B,
FNDC3B, FOXO3, FOXO4, FYN, GABRP, GADD45A, GALNT6, GLRX, GLUL, GPM6B, GPR161, GPRC5A, GRB10, GSN, HEBP1, HECA, HES1, HEY1, ID1, ID3, IGSF3, INHBA, ITGA6, JARID2, JUN,
KLF6, KLF7, KLF9, KRT18, LAMA3, LGMN, LITAF, LMCD1, MAPRE2, MARCHF3, MARCKS, MFGE8, MGST3, MICAL1, MID1, MMD, MMP11, MYO1B, MYO6, NRIP1, NTS, NUCB2, OLFM4, OLFML2A, OPN3,
OSBPL1A, OSBPL8, OSR2, PALLD, PAM, PCSK5, PDCD4, PDK4, PIK3R1, PIK3R3, PLAU, PLIN2, PNP, PNRC1, PPIC, PRKAR2B, PROM1, PXDN, RAB11FIP1, RAB31, RBFOX2, RBP1, RBP4, REEP1, REG1A,
RGS2, RHOB, RHOBTB3, RIMS3, RTN4, RYBP, S100P, SAT1, SDCBP, SERPINB1, SERPINB5, SKAP2, SLC2A3, SNCA, SOX4, SOX9, STMN2, SYT1, TBX3, TCF7L2, TENT5A, TES, TIMP3, TNFAIP3, TNFAIP6,
TRIB2, TRIM2, TSC22D1, TSC22D3, TSPAN13, TUBB2B, TXNIP, TXNRD1, VCAN, VCL, VNN1

Decreased expression (90):
- ABCB6 (ATP binding cassette subfamily B member 6 (LAN blood group))
- ABCC4 (ATP binding cassette subfamily C member 4 (PEL blood group))
- AHCY (adenosylhomocysteinase)
- AKT1 (AKT serine/threonine kinase 1)
- AQP3 (aquaporin 3 (Gill blood group))
- ATF5 (activating transcription factor 5)
- ATP5F1D (ATP synthase F1 subunit delta)
- B3GNT1
- BAD (BCL2 associated agonist of cell death)
- BANF1 (barrier to autointegration nuclear assembly factor 1)
- BDH1 (3-hydroxybutyrate dehydrogenase 1)
- C1QBP (complement C1q binding protein)
- CA12 (carbonic anhydrase 12)
- CD320 (CD320 molecule)
- CDC25A (cell division cycle 25A)
- CDC6 (cell division cycle 6)
- CLU (clusterin)
- CTBP1 (C-terminal binding protein 1)
- DHCR24 (24-dehydrocholesterol reductase)
- DNPH1 (2'-deoxynucleoside 5'-phosphate N-hydrolase 1)
- DOK5 (docking protein 5)
- EBP (EBP cholestenol delta-isomerase)
- EIF5A (eukaryotic translation initiation factor 5A)
- ELOVL1 (ELOVL fatty acid elongase 1)
- ESR1 (estrogen receptor 1)
- FASN (fatty acid synthase)
- FEN1 (flap structure-specific endonuclease 1)
- FJX1 (four-jointed box kinase 1)
- GCAT (glycine C-acetyltransferase)
- GLOD4 (glyoxalase domain containing 4)
- GPI (glucose-6-phosphate isomerase)
- GRPEL1 (GrpE like 1, mitochondrial)
- GRWD1 (glutamate rich WD repeat containing 1)
- GSTT1 (glutathione S-transferase theta 1)
- H2AC25 (H2A clustered histone 25)
- HLA-DQA1 (major histocompatibility complex, class II, DQ alpha 1)
- HSPD1 (heat shock protein family D (Hsp60) member 1)
- HSPE1 (heat shock protein family E (Hsp10) member 1)
- IGFBP2 (insulin like growth factor binding protein 2)
- IMP3 (IMP U3 small nucleolar ribonucleoprotein 3)
- JPT2 (Jupiter microtubule associated homolog 2)
- KCNJ2 (potassium inwardly rectifying channel subfamily J member 2)
- KLK6 (kallikrein related peptidase 6)
- LIG1 (DNA ligase 1)
- LONP1 (lon peptidase 1, mitochondrial)
- LY6E (lymphocyte antigen 6 family member E)
- LYPD1 (LY6/PLAUR domain containing 1)
- MCCC2 (methylcrotonyl-CoA carboxylase subunit 2)
- MCM2 (minichromosome maintenance complex component 2)
- MCM4 (minichromosome maintenance complex component 4)
- MCM5 (minichromosome maintenance complex component 5)
- MRPL11 (mitochondrial ribosomal protein L11)
- MRPL12 (mitochondrial ribosomal protein L12)
- MRPL15 (mitochondrial ribosomal protein L15)
- MRPS12 (mitochondrial ribosomal protein S12)
- MRPS30 (mitochondrial ribosomal protein S30)
- MRTO4 (MRT4 homolog, ribosome maturation factor)
- MUC16 (mucin 16, cell surface associated)
- MYC (MYC proto-oncogene, bHLH transcription factor)
- NAAA (N-acylethanolamine acid amidase)
- NCAPD3 (non-SMC condensin II complex subunit D3)
- NHP2 (NHP2 ribonucleoprotein)
- NME1 (NME/NM23 nucleoside diphosphate kinase 1)
- NME3 (NME/NM23 nucleoside diphosphate kinase 3)
- NME4 (NME/NM23 nucleoside diphosphate kinase 4)
- NOP16 (NOP16 nucleolar protein)
- NUP62 (nucleoporin 62)
- OXTR (oxytocin receptor)
- P4HTM (prolyl 4-hydroxylase, transmembrane)
- PAICS (phosphoribosylaminoimidazole carboxylase and phosphoribosylaminoimidazolesuccinocarboxamide synthase)
- PCNA (proliferating cell nuclear antigen)
- PPIF (peptidylprolyl isomerase F)
- PRR7 (proline rich 7, synaptic)
- PTGDS (prostaglandin D2 synthase)
- RRS1 (regulator of ribosome synthesis 1)
- SAC3D1 (SAC3 domain containing 1)
- SFTPA2 (surfactant protein A2)
- SFTPC (surfactant protein C)
- SLC19A1 (solute carrier family 19 member 1)
- SLC7A1 (solute carrier family 7 member 1)
- SPINK5 (serine peptidase inhibitor Kazal type 5)
- SRM (spermidine synthase)
- TIMM13 (translocase of inner mitochondrial membrane 13)
- TIMM9 (translocase of inner mitochondrial membrane 9)
- TLCD3A (TLC domain containing 3A)
- TMEM97 (transmembrane protein 97)
- TP53 (tumor protein p53)
- TSPAN4 (tetraspanin 4)
- TSPYL5 (TSPY like 5)
- WDR74 (WD repeat domain 74)
